Organism: Homo sapiens
Source: Harmonizome dataset LINCS L1000 CMAP CRISPR Knockout Consensus Signatures
Set type: gene perturbation
Association: gene-gene associations by differential expression of gene A following perturbation of gene B
Measurement: gene expression by L1000 assay

Increased expression (249):
MAP7, NEAT1, SCGB1D2, XIC, SCGB2A2, SCGB2A1, MGLL, RFTN1, MIR22HG, RGS5, HSPA1A, COL15A1, APOD, CCN2, NOTCH2NLA, PELI1, HSPB1, DOCK9, DYNLL1, GNA11, TFPI2, NFATC3, TRIO, HSPB8, DUSP5,
SGK1, PERP, ANKRD11, HMOX1, SQSTM1, SIK1, TENT5A, ABCG1, CTSK, ESR1, VNN1, GAL, HMGCS1, HSD17B2, DMTF1, ZC3HAV1, SLC38A1, SNX7, SLC2A6, STK26, TPSAB1, FIS1, VAMP1, NBPF10, CGA,
ARHGEF7, MYC, CDKN1A, YBX3, ASPN, RGS16, SNAI2, SFRP4, WASL, CPB1, NPC1, MMP2, KRT14, ARNT2, FNDC3B, TRIB3, AHNAK, ARHGEF40, DCLK1, STK10, PLPP1, SWAP70, CTSA, SCAF4, KLF6,
PNN, VTCN1, GULP1, GAREM1, DYNC1LI2, TTC39A, PEG10, AZGP1, IER5, HOMER3, ANO1, IGF2R, S100A11, RBPMS, ZBTB35, JCHAIN, IGF2BP3, ATF3, PLEKHM1, FBLN2, DDX3X, PDGFD, KLF13, SLC26A2, DDX21,
FNBP1, PTK2B, ARMCX3, VPS4B, OGT, MYH9, RND3, SCPEP1, PTPN3, ZBTB20, SLC39A6, MAN2A1, PKD1P1, SPINK2, CILP, NCOA3, BMP2, G0S2, ABHD3, SPINK1, FGFR1, CLU, FN1, IRS2, SPON2,
CRYAB, TIPARP, NCOR2, KRAS, KLF4, GADD45A, SERPINB2, SLC35D1, CHIC2, ACTN4, MAGEA4, ARHGAP44, HSPA9, CHAC1, THBS4, JAM3, SCUBE2, SLCO3A1, TNFRSF1A, SGCE, CTBP2, NVL, TCIM, MYO6, PRRC2C,
RYBP, PLXND1, NPIPA1, NOTCH2, GATAD2A, CD40, PHACTR2, SEMA6A, KIF5B, TXNIP, CYB5R2, IGF1R, TFF3, ITSN2, RNF44, JAG1, TUFT1, TCF7L2, ADGRF5, PLAAT3, AGAP1, PBX3, PXDC1, MFAP2, PTPN13,
ACSL1, NAV2, RXRA, WASHC5, CCDC86, UGT2B17, GLA, STAB1, ERG, ASNS, DKFZP586I1420, RUFY2, EPB41L3, CADM1, CHD4, GCG, OGA, RUFY3, KLC1, PFDN4, TAGLN, FAM110B, CEBPA, TPD52, VEGFA,
ESRP1, ZFAND5, TCF4, ENAH, HSPA6, RBM41, PAEP, RBM26, ZEB1, MXD4, CCNG2, TIMP1, RTN4, AP3D1, NIT1, MCM2, TPP2, MXRA5, COL16A1, PLEKHA5, RGCC, CDA, HSPA5, CYP4B1, IKBKE,
CD9, SLC29A1, BRD4, CD93, NARS1, EIF5B, DDA1, LRRC1, CAVIN3, PDGFRL, SERINC5, PRG2, RNF115, LPAR2, IPO13, NR4A2, IL32, SMARCC2, TNFRSF10B, TIMP3, IL6R, MB, DUSP7, DCN

Decreased expression (250):
ATP6V1D S100A8 HS2ST1 S100A9 LYZ HBB CSGALNACT1 ALDOC CD200 NEBL RARRES1 BMP4 LGALS13 SELL TSPAN8 CSTA COG7 CD2 BIRC5 MMP12 GCA MDFIC MUC5AC PRMT1 DIRAS3
ALDH3A1 RFC2 NR2F1 IDH2 ASH2L ITGAE DCXR STEAP1 NME4 IGFBP2 MPP1 B3GNT1 NTS AK4 DCK CXCL3 CDH2 LOXL1 CETN2 PXMP2 BAMBI RNF167 NRN1 GMDS NHS
ARPP19 FAM171A1 DLGAP5 ENO2 CXCL1 LAMP3 ERAP2 DAXX TRIB2 MLF1 CCNB1IP1 PRF1 LXN CLEC4A PI3 PENK ABHD10 ALCAM LIG1 GYPC SRC RGS10 LZTS3 DCBLD2 HCP5
SERPINB6 BTK IFT52 BCL2A1 HAUS4 KIF20A MAL SCD SLC4A4 CRYM PRKD3 PAN2 B3GNT2 CARMIL1 MSMO1 TSPAN4 ICAM3 IFITM1 CEACAM5 FGFR3 EIF3I RCAN1 PRKCA IFRD2 IL7R
CTNNB1 POLE2 SMYD2 ADORA2B S100A7 SLC16A1 ID4 SNUPN PAFAH1B3 ADO CCR5 ETFB CHEK2 GPM6A KCNN4 WNT5A CFI PITPNC1 LOX SMAGP DHRS9 TMOD1 GPR183 NUCKS1 PIP5K1B
PSME1 POLR2I TNFAIP8 ARHGAP15 MRPL40 NELL2 ADAM19 COG4 IFITM3 MARCKSL1 TGM2 MEIS2 CCNA2 ALDH1A2 DHRS3 WASF1 HSD11B1 AMD1 PRKAG1 HMMR KLK6 RNASE6 C1QBP LAGE3 SLC25A15
CD48 CEP15 EMP2 MCTP1 CARHSP1 SRR ACP3 NETO2 GZMB MS4A1 CCKBR AQP3 LSM2 MTHFD1 ACSF2 STAT4 CAND1 DIPK1A RSL1D1 VSNL1 ATRAID IL10RB CUL4B NUDT21 IFITM2
ARID4A CCR2 DHPS TSPAN6 PCYOX1L QRSL1 DPEP1 SNCA BCL11A TNC IARS2 WIF1 LY86 SAMHD1 JPT2 KYAT3 SUCLG2 SPATS2 AGPAT1 FZD6 MCUB SERPINE2 DPYD IMPDH2 EAPP
GTF3A SPCS1 ABCC3 CD52 UBE2NL IGBP1 NQO1 MRTFB FLOT2 CNN1 KLRB1 SRGN OAS2 SASH3 MNDA TRAPPC3 GPD1L GOLGA7 HS3ST1 ANG SMARCD2 TLR4 PLBD1 OXSM CD1C
TMX1 MYRF GLO1 PPP2R5C UNC119B TNFSF10 ACOX2 SLC35A5 LTF SLC2A4RG GALNT10 PLSCR1 FPGS ESD RUBCNL TMEM187 PRKD1 HERC6 PITX3 AUTS2 PITX1 ARL3 GTPBP8 AGT DARS1

Gene set: CCL3L3
C-C motif chemokine ligand 3 like 3 (NCBI Entrez Gene Database, 414062)
Link: https://ncbi.nlm.nih.gov/gene/414062
